Brucella suis (strain 1330)_mouse_macrophage cells_GDS4432_microbe:156
Mus musculus, Enrichr library Microbe Perturbations from GEO

Study: GDS4432
Set type: genes differentially expressed after infection
Resource: http://www.ncbi.nlm.nih.gov/geo/

Up-regulated or higher (275):
0610030E20Rik, Hgs, 8030456M14Rik, Maged1, Uap1, Khdrbs3, Parp2, Cdkn1b, Pgls, Fhl1, 5330425B07Rik, Cct6b, Hmga1b, Pmel, 4930512B01Rik, Ppp1r11, Qprt, Gng4, Tmc1, Sntb1, Mpo, LOC100505293, Rrp36, Phf8, Prps2,
Krtap19-9b, Hmgb3, Kpna4, Herc2, Pam16, Ccnd1, Fkbp8, Sh3bgrl3, Meis2, Tmem82, Gm10421, Slc26a2, Ap4b1, Gnpnat1, Ado, Sack1f, Ahcy, Mir99ahg, Rcor2, Casq2, Ankef1, 5330430B06Rik, Spryd4, Chrm4, Tmem129,
Nmral1, Arl4a, 4930507A01Rik, Nsmce3, Tcaf1, Snhg14, Sardh, AA986695, Fxr2, Hamp, Dcun1d2, Eif3c, Ddx56, Ap1ar, Cdkn1c, Tubb2a-ps2, Rps6ka6, Pigyl, Bex2, Sppl2a, Gm8709, Cdk3, Gtf2f1, Tmem14c, Slco1c1,
Slc17a1, Kcnj10, Lsm1, Cxcr3, Pln, Uox, Msh2, Arrdc2, Rab34, Tmem218, Zfp286it, Copb1, H3f3a, Cdh7, Samd9l, 2610028L16Rik, Serpinb6c, Tjp1, Rbm3, Esrp1, Nek5, Inpp5b, Unc13b, Slc48a1, Drg2,
Amy2a4, Tmprss5, Srrt, Elovl5, Mrps18b, Mtnr1a, Creg1, AW047481, Prps1l1, Rcan1, Atosb, Prl8a2, Dysf, D2Ertd112e, Muc17, 4930524B15Rik, Dpp10, AU022434, Tuba1b, Card14, Trmt112, Adm, Zfp7, Msgn1, Them7,
Slfn8, Cdc42se1, 4933436E23Rik, Dcaf12l1, Rrm1, Tram1, Zfp983, E030030I06Rik, Prelp, Hoxc9, Slc23a1, Sall4, Smim7, Tmem181a, Cd69, Popdc2, Tifa, Serpinb12, Rock2, D630004N19Rik, Gimap6, Rabgef1, Eva1c, Csmd2, Dhx40,
4930500H12Rik, Ldoc1, Apba3, Tpbpa, Clec4g, Col11a2, Sftpd, Psmc3ip, Gm10700, BC031181, AU015791, Prkag2, Napsa, Bambi, Gid4, Vdac2, AA511254, Cd160, St8sia2, Myl2, Cln3, Anapc4, Mapk7, Emp1, Snx5,
Tbx6, Mphosph6, Ccr1l1, Eif1ad6, Erich3, Stx4a, C8a, Tra2b, Akr1c19, Golm1, B230219N05Rik, Atraid, Fli1, Prcp, Iqschfp, Tcl1b4, Taf1d, Morc1, Snord123, AI429363, Dusp16, Supt5, Itga2b, Cd72, Kis2,
Mknk2, C1qtnf12, B230303A05Rik, Sar1a, Ube2g1, Nsun2, Cldn7, 4930564B12Rik, Mzb1, Prl3b1, Dimt1, Eif3h, Serpinf2, Hmgb1, Tube1, Rangap1, Slc18a3, C3, Bdkrb2, Hoxa2, Slc25a44, 2200002J24Rik, Scrn2, Nags, 4930428O21Rik,
Gm36723, A130009I22Rik, Tbp, Loricrin, Acot9, Ccdc180, Vmn2r10, Osbpl11, Th, D1Ertd228e, Glud1, Gm10392, Nadk, Tectb, Chrnb2, Zfp788, Apoa4, B4galt7, Rhcg, Adam33, C330006P03Rik, Phf1, Insyn2b, Zranb2, Ftcd,
Gpr101, Spin1, Gm2381, Smpdl3b, Flot2, Hacd3, Pxdc1, Ska2, 4930444F02Rik, Elovl7, Xpnpep2, Plpp5, Zfp607b, Ier2, Hao2, Psrc1, Zfp418, E230016M11Rik, Tbl1x, Stmn2, Ccrl2, Fance, Fgg, Rimbp2, Vti1a

Down-regulated or lower (325):
C4bp Foxf1 Esyt2 Nupr2 Fbxo8 Mrpl57 A130006I12Rik Mesp2 Cenpc1 Adamts19 Fabp6 Rcvrn Mid2 Cep57 Ndufa9 Gpr83 Lgals6 Popdc3 Hap1 Pitpnm2 Slc2a4 Mettl1 Alpk3 Cct8 Rbpms2
Plcz1 Asf1b Zfp469 Lmo7 Ndufa8 Srgn Zbtb17 Acer2 Zswim2 Mir9-2hg Plekhm1 Dmrt2 Mlxipl Pdha1 Syt5 Prph Ms4a15 Spock1 Rnase2b Strn3 Fam184a Lrrc66 Snord47 Rras2 Parl
Cdh10 Atp6v1e1 Rapgefl1 Adsl Kcnab3 Wnt3a Slc22a8 Samt3 Gm15958 Wfikkn2 Rfx1 Rnf215 Pnrc2 Mfsd6l 9230110I02Rik Hnrnpul2 Tubgcp3 Adgra2 Edem2 Rpl23a Ces4a Antxr2 Cog4 Taco1os Ncln
S100a7l2 Fzd7 Stk10 Syne2 4930556N09Rik Dhodh Nop53 A430005L14Rik Rhbdd2 Cyp26a1 D930002L09Rik Tdrd3 Lsm12 Dr1 Ca3 Aox4 Alpl Mettl17 Pdyn Atox1 Nodal Mtif2 E130107B13Rik BC065403 St6gal1
Utp15 Cct7 Hnrnpa0 Arhgdib Pkp3 Scarb1 Dnajc4 Ccl9 Ntrk1 Nagk Krtap5-3 Tmem97 Slc25a3 Utp3 Ace Arl8b Ubl3 1700084C06Rik Nxnl1 Aldh3a2 Osbpl1a C2 Rdh16 Cic Tmem269
Ap1b1 Pdf A730056A06Rik Arfgef1 Lypd1 Rfc3 Pea15a Hnmt Skic2 Cenpt Snx3 Treml1 Kat14 Fundc1 Stk31 1700001G17Rik Gpr155 Dcdc2a Pard6g Ptbp2 Tnfsf10 Krtcap2 Ccdc97 Mep1a Hmces
Hdac3 BC029214 Slc9a1 Panx1 Abhd3 Tamm41 Ifitm1 P2rx7 Lrrc4 AW556556 Vstm5 Gripap1 Zfp428 1810009N02Rik Hdac5 Bpifb2 Mkrn2 Fryl Ccdc32 Pla2g4c Ino80 Ric8a Rpusd2 Chchd2 Arhgef25
Zfp719 6430501K19Rik Frem1 Soat2 Nabp2 Zbtb40 H2-Ea Lrfn4 LOC100047604 Rps26 Rnpc3 Cpeb1 Abhd11 Ankle1 Vmn2r129 C76555 Gm9706 C79240 Usp29 Scyl1 Rpl37rt Alyref2 Rab1b Foxd2 Lamtor5
Abhd18 Ednrb Arhgef40 4930540E01Rik Mad2l1bp Vmn1r49 Snx24 Eif2a Chchd6 Adcy4 D4Ertd199e Klb 5730410E19RIK Atoh8 Serpinb1a Abi1 Sec61g Rdh10 Kcnk12 Nap1l2 Gabarapl2 Rbpj Kcnj14 Ppme1 Pkia
Clnkos Gm3892 Fahd2a Armc10 Gm5547 Dntt Nat8f2 Strn4 C130079B09Rik Pan2 Smpd2 Rnase4 Gstp1 Manea Gm12863 4930480K02Rik Gm15122 Tm4sf20 Clp1 Rasa3 D1Ertd646e Fam50b Pdia3 Chn1 H3f5
Grin2d Natd1 Rasl11b Elovl4 Itch Prdx1 Cpne1 Ptgdr Mrpl9 Rps6ka2 Pask Kcnj12 2900017F05Rik Ppfibp1 1810058N15Rik Uchl3 Tmem147 Edn1 Shisa2 Plscr4 A230083N12Rik A230072C01Rik Mc2r Prkn Rpl35a
Ppm1g Isyna1 Csnk1d Vcam1 Cwh43 Gstt2 Apbb1 Pate4 Yipf7 Fzd10os Rrp1 BB045044 Irf5 Prss29 Emc4 Kcnv2 2810404M03Rik Mc3r Snn Shisa7 1700008J07Rik Calm2 Tlnrd1 Camta2 BB086117
Pcdhb6 5430416B10Rik Kdelr1 Klrb1c Arnt2 1700023D09Rik Tsen54 Clstn1 AU015536 Rhox5 Sap30l 4930578I06Rik Mid1ip1 Npdc1 Nle1 Pars2 Ammecr1 Rmdn3 Zdhhc22 Cnih1 Hsd3b6 Gng3 Tmigd1 Lsm7 Rwdd3
